Organism: Mus musculus
Source: Enrichr library RNAseq Automatic GEO Signatures Mouse
Set type: genes differentially expressed between conditions of a GEO RNA-seq study

Up-regulated or higher (250):
9030624G23Rik, Aars1, Abcg3, Adgrg7, Afap1, Agpat4, AI661453, Amigo1, Ankrd37, Arb2a, Arsi, Asah2, Asns, BC034090, Bpgm, Btf3-ps1, C1qtnf6, Carmil2, Ccdc106, Ccdc69, Ccl27a, Ccnb1, Cd59a, Cdc14b, Cdt1,
Cenph, Cep164, Chst13, Chuk, Clec2i, Clic4, Cngb1, Col6a3, Cox17, Crip1, Csrp1, Cyth3, D630039A03Rik, Dennd2c, Dmrta2, Dnaaf3, Dnmbp, Dst, Echdc3, Efna5, Eid2, Eng, Enpp4, Epha2, Erc1,
Ercc6l, Erdr1x, Ero1a, Errfi1, F13a1, Fads2, Faf1, Fbxw10, Fgfbp3, Fhdc1, Fuom, Gamt, Gapdh-ps16, Gars1, Gdf15, Galt, GM10040, Gm10288, Gm11942, Gm12161, Gm13007, Gm13461, Gm14295, Gm14308, Gm15280,
Gm15452, Gm15703, Gm15784, GM20390, Gm4045, Gm4149, Gm4989, Gm5641, Gm7334, Gm7785, Gm7803, Gm7993, Gm9260, Gm9790, Gm9797, Gm9843, Gm9892, Grin1, Grtp1, Gstm5, Gstm7, H2-T23, H2bc11, H3c3, H4c4,
Hacl1, Hjurp, Hmgn1, Hmgn3, Hormad2, Hoxa10, Hoxa4, Hoxa5, Hoxa7, Hoxa9, Hoxb3, Hoxb4, Hoxb5, Hsd17b12, Ift43, Ighm, Il11ra1, Inppl1, Insig1, Ivl, Kcnk6, Khdrbs3, Laptm4b, Lgr4, Lmbr1,
Lmo1, Lrrc20, Lss, Lypd1, Maged1, Map4k3, Mapk7, Matn2, Megf8, Mfhas1, Mtfr2, Mthfd2, Mtln, Myl10, Nat8f4, Nostrin, Nrp2, Oas1a, Oas1c, Ogg1, Opn3, Or2v1, Or5au1, P2rx3, Pak6,
Pawr, Pbk, Pcdhgb4, Pck2, Pcna, Pcsk9, Pdp1, Pex7, Plb1, Plekha1, Plekha8, Pnp2, Pogk, Ppm1e, Ppp1cb, Prkar2a, Procr, Proser2, Prox1, Prr36, Prss28, Prss34, Psph, Pycr1, Pycr2,
Qng1, Rab3gap1, Rad23a, Rgs9, Ripk3, RP23-121M22.6, RP23-354L15.1, RP23-414I24.11, RP24-560O24.2, Rpl22l1, Rpl27-ps3, Rpp25, Rps10-ps2, Rps6ka2, Rps8-ps1, Rsph9, Rspo1, Sap18b, Sars1, Sash1, Saysd1, Selenok-ps8, Serp1, Slc15a2, Slc43a3,
Slc52a2, Slc7a5, Snapc2, Sntb1, Snx2, Sorcs2, Spats2, Spint2, Sptssa, Srebf1, Stard3nl, Sycp1, Tada1, Tanc1, Tcf7l2, Tdrkh, Tent2, Terf1, Tgfbr3, Tmem129, Tmem141, Tmem209, Tmem65, Tmem9, Tnfrsf22,
Tnfsf13, Tnni3, Tnnt1, Tpmt, Tppp, Tpst1, Trabd, Trim62, Trnau1ap, Tspan2, Tst, Ttll11, Tubb4b, Tubg1, Uhrf1, Xrcc5, Ywhah, Zbtb18, Zbtb8a, Zdhhc14, Zdhhc2, Zfp57, Zfp575, Zfp783, Zfp979

Down-regulated or lower (250):
1600029O15Rik, 1700018M17Rik, 1700020L13Rik, 1700088E04Rik, 4930526A20Rik, 6820431F20Rik, Abca5, Abca8b, Acot11, Acp5, Acsbg1, Acsm3, Adck1, Adgrg5, Aff3, Afp, Agbl2, Ahr, Aim2, Appl2, Arap3, Arhgap26, Arhgap5, Arhgef10l, Arhgef40,
Armc3, AY074887, B4galnt2, BC049715, BC064078, BC107364, Bcl9l, Blcap, Brap, Btbd19, Ca5a, Caprin2, Casd1, Ccdc180, Ccdc63, Ccdc88a, Ccnb2-ps, Cd244a, Cd40, Cdk14, Celf5, Cep15, Cfap57, Chd7, Chdh,
Cimip5, Clcf1, Cldn34c1, Clec18a, Cpne8, Cstf2t, Cyp39a1, Cyp4v3, Dab2, Dach1, Dbndd1, Dhx57, Dlc1, Dpm1, Dpy19l4, Eif5a2, Elavl2, Eps8l1, Erich1, Fam237b, Fem1al, Fmnl2, Fmr1, Ftl1-ps2, Galnt6,
Gas2l3, Gclm, Gde1, Gdpd3, Ggh, Gja5, Gla, Gm10073, Gm10284, Gm10481, Gm10653, Gm10709, Gm12543, Gm13238, Gm14165, Gm14633, Gm15590, Gm15807, Gm16531, Gm18451, Gm18959, Gm26566, Gm27023, Gm37988, Gm5637,
Gm6641, Gm7293, Gm8349, Gm9722, Gpc6, Gpnmb, Gsta3, Gxylt2, H3c14, H3f3a-ps1, Hacl2, Hif3a, Hmgb1-ps5, Hnf1b, Hoga1, Homer1, Hsf4, Htr1b, Ikzf2, Il12rb2, Irgq, Itgav, Josd1-ps, Jup, Kdm5c,
Kit, Krt10, Lnpep, Lnx1, Lpcat2, Lrrc49, Mfsd2a, Mmp8, Msrb2, Naip3, Ndrg3, Neto2, Npm2, Nqo1, Tec, Nrip1, Nt5e, Nxpe1-ps, Oplah, P2ry10, P2ry10b, P2ry2, Paqr8, Paxbp1, Pde4c,
Phka1, Pir, Pkdcc, Plcd4, Plcxd1, Plxdc1, Plxnb2, Pnpla6, Podxl, Polr1has, Ppp2r3a, Ppp2r3d, Prkce, Ptk7, Ptpn3, Qrfp, Rab27b, Raet1d, Raet1e, Ralgps2, Ramp2, Rapgef2, Rdh9, Rgs1, Rhox8,
Rnf113a1, Rnf144a, Rps7, Runx1t1, Samd15, Sap30l, Satb1, Scin, Sdr42e1, Selenbp2, Selenon, Sema6c, Serhl, Sh2b1, Shc4, Slamf1, Slc22a4, Slc5a12, Slc6a13, Slc7a11, Snx18, Spata6, Spin4, St6gal1, Stn1,
Ston1, Suox, Syt11, Tbc1d4, Tent2-ps1, Tigd2, Tinagl1, Tjp1, Tlcd2, Tlr4, Tmem116, Tmem119, Tnfsf14, Tnik, Trappc12, Trim36, Trim5, Tspoap1, Tubb3, Ubtd2, Ugt1a2, Ugt1a7c, Ugt1a8, Ulbp3, Usp18,
Usp27x, Wdr19, Xaf1, Xlr4b, Xlr4c, Xylt1, Yap1, Ypel1, Zcchc18, Zcchc9, Zfp1008, Zfp182, Zfp275, Zfp36l2, Zfp558, Zfp617, Zfp622, Zfp882, Zfp966, Zfp968, Zfp97, Zfp976, Zfp993, Zfp995, Zmynd11

Gene list: Accessibility Hematopoietic Leukemia Activity GSE142473 1
Study: GSE142473
